# AIF1

Organism: Homo sapiens
Source: CM4AI KOLF21J CRISPRi Gene Perturbation Atlas, Harmonizome

Up-regulated genes (237):
GPRC5D IL4I1 NAT2 CFAP43 DEFB131B TLDC2 HBZ DEMA1 RAE1 TMEM45A GALR2 SEC14L4 ASAH2 SULT1A4 AQP6 PAX7 RAB27B FLNC ENPP6 AJM1 COL8A1 ZNF491 ETV7 TEKT2 TFEC
FXYD3 HMGB4 CSRNP1 NT5C1B NPIPB6 RAB40A ZBED6 CLDN23 GPR37 SLC9C2 IFITM10 ESPNL MTF2 GJA9 METTL21C TEKTIP1 SHISA3 ZNF436 KCNS2 GYS2 BCL2L15 TRIM15 COL7A1 DLK2 LY6G6D
ULBP1 SPAG4 DDX53 UNC93A TMSB15B DBH MPZ PYCR3 FARP1 TRIM4 RSPH1 GRIN1 GPR68 ANXA13 THPO PTTG1 UBE2L5 PIH1D2 APBB1IP OR9Q1 AVIL LYL1 PDIA3 PEAR1 SH2D6
GLRB SP100 PRDM2 NR0B1 ST6GALNAC1 DNAH12 ZMYM1 LRRC63 ZMYND15 CHRNA6 TRHR SHISA8 SUN5 CEP350 GOLGA6L7 TNFSF13B SPATA31G1 DCTN2 TNFRSF6B GSC ABITRAM SERPINB4 OTUD4 BCO1 CPHXL2
MYBPC1 APOA2 FAM167B ADD1 ANXA9 ZNF582 PPEF2 SIRPD AKAP14 ARPP21 PRRT1B C3AR1 HK3 TRIM73 HERC1 MYL9 SCO1 MS4A4E HERC5 ADCY4 ESR1 ZIC1 LPAR5 CLCF1 MUC6
ARHGAP36 TRPV2 SLC25A3 HCRT ZNF575 ZNF534 NWD1 KCNH3 GIPR HSPB6 CSMD3 KIFC2 BTNL8 AHSP CRCP LGALS4 LTF ASGR2 ROM1 ZNF324B ATP1A4 IDI2 DDTL IGFBP2 COBLL1
MYL4 DGKA CDX4 CFAP65 GPAT3 DNAI2 TMEM217 SI CCN3 CELF6 SPEF2 RSPO3 MCHR1 SAMTOR RPS19 SLC18A1 TYRP1 SSR4 PRH2 ETNPPL UBE2U CA1 GPRASP1 NFIC NOTCH2NLR
EDAR ADGRG1 CKM GREP1 C1orf87 UBR1 MCTP1 EIF3K CHKA RNF224 GBP6 CEBPE SLC7A9 CLPTM1L SAC3D1 CFL1 SERPINB8 RAD21L1 C8orf48 ZNF565 CHPT1 ATG4A CXCR5 CRIP1 EPCIP
PAX3 LAIR1 ZNF100 ZNF543 SMIM45 FAM186B EPHX4 P2RX1 DOK7 PCDHB2 PPAT GH1 NTRK1 PRB2 ODAD1 SLC14A1 MCC FDXACB1 CCDC68 SLC26A9 ATPSCKMT CXCL13 COL18A1 SMIM17 GRIN3B
PTGER1 SPDYE2B STRIT1 ENO1 WDR93 GOLGA8H CXCL2 ARX TAF7L S1PR1 WAS GOLGA8T
